Organism: Rattus norvegicus
Source: Enrichr library DrugMatrix
Set type: genes differentially expressed in rat or human cells and tissues after a compound
Resource: https://ntp.niehs.nih.gov/drugmatrix/

Up-regulated or higher (389):
Rnf139, Akr7a3, Urah, Sult1b1, Bet1, Retreg1, Fuom, Phb2, Hspa5, Slc6a12, Eif2s1, Psma4, Aldh3a2, Nipsnap1, Mrps35, Chst10, Cib1, Taldo1, Pfkfb1, Trir, Ubl4a, Itih4, Eif2s2, Dhrs1, UGT1A6,
Acy1, Mrpl53, Dohh, Ypel3, Coa5, Rps6, Gls2, Proc, C18h18orf32, Ikzf5, Acaa1b, Gnmt, Pccb, Rdh16, Fetub, Nsun2, Vmp1, Ftcd, Popdc2, Atp2b1, Psmd3, Ca5a, Cyp7a1, Polg2, Mrpl43,
Cnppd1, Rbp1, Gchfr, Apcs, Nrbp2, Tardbp, Atp5mc3, Mtarc1, Lsm5, Atp5f1c, Cstb, Slc38a4, Ipo7, Tmem256, Hmgcr, Pnp, Btf3, Cox7b, Fbp1, Ca3, Abcf2, Sult1e1, Afg3l2, Ibsp, Akr1c14,
Sar1b, LOC679725, Marchf6, Mgat3, Psmd6, Ifngr1, Stat3, Mrps31, Mif, Cpt1a, Pnpla2, Sult1a1, Smim14, Fmo1, Pold4, Pxmp2, Papss2, Mcrip2, Cox17, Tsku, Kdelr2, Bcas2, Rnd2, Mpc1, Os9,
Ndufb8, Serping1, Msrb1, Hp, Tacr1, Babam2, Rtl8a, Ethe1, Rps3a, Lrpprc, Rcl1, Itpa, Snw1, Pfdn1, Arg1, Pacsin3, Ctsl, Hmox1, RGD1561181, Ldha, Phlda3, Ube2g2, Tcp1, Srd5a1, Ldhd,
Ciao2a, Hspa8, Tmed7, Gda, Chtopl1, Atad1, Cyp17a1, Fahd2a, Snrnp25, Thada, Rpl23, Lcn2, Txndc15, Lrpap1, Slc22a1, Arl1, Ran, Slc22a18, Pcsk6, Rpl10, Hsd17b2, Nqo1, Dpyd, Rpl12, Nlgn2,
Rad23b, Mrfap1, Sdhd, Pah, Tor1a, Ctss, Alb, Kdelr1, Abcb11, Eif4a1, Cox5a, Atp5pb, Cp, Grpel1, Slc25a33, Rab5if, Fam120a, Slc22a7, Adhfe1, Kgd4, Sdf2l1, Lsr, Mfsd2a, C9, Cxxc5,
Slc37a4, Cnpy3, Rps19, Plec, Cbs, C1qbp, Tgoln2, Atp1b1, Degs1, Aif1, Npm1, Pttg1ip, Apoa2, Pigr, Etfb, Psmb10, Dus1l, Cisd3, Sec11a, Ccdc126, Tat, Pts, Mrpl18, Asgr2, Pbld1,
Fkbp11, C4bpb, Cox7a2l, Trappc6a, Furin, Aspg, Hectd1, Ehhadh, Klkb1, Rraga, Mdh1, Ppa1, Serp1, Gnpnat1, Selenop, Hprt1, Wdr83os, Atp5mf, Stap2, Mlycd, Hmgn1, Polr2i, Cdh1, Tram1, Tmem14c,
Sult2a1, Mat2b, Plekhf1, Tmt1a, Timm8a1, Rps11, Tp53i13, Gstt3, Baat, Dpys, Cyp3a18, Usp5, Tst, Fgb, Bfar, Slc4a4, Psme4, Alcam, Tns1, Hadhb, Psma6, Col18a1, Fcna, Mrps23, Ubr4,
Aadat, Srsf11, Cdc50a, Sds, Apoc1, Tfrc, Creg1, Rpl39, Txn1, Tmcc2, Rps10, Acadm, Nudt4, Gk, Dmac1, Upb1, Sdhb, Sert1, Prph, Nedd8, Pxmp4, Nr1i2, Uox, Uso1, Rack1,
Cd302, Psma1, Cycs, Cyb5a, Epb41l5, Ddx27, Wfdc2, Pgap6, Larp4b, Psmb3, Usp2, Ppif, Serpind1, Mgst1, Bsg, Serpina3m, Hsd17b6, Timm10, Itih3, Ndufa3, Tars1, Hspb8, Gne, Mat1a, Samm50,
Inpp5f, Luc7l2, Rpl6, Cpb2, Rpl29, Atp5f1d, Copb2, Nptxr, Lamtor1, Gys2, F5, Slc25a3, Uqcrh, Psmd4, Tbca, Micos10, Prodh1, Timm21, Prodh2, Serpina3n, Apoa1, Hacl1, Acsl4, Eef1b2, Mrps25,
Tpt1, Mtch2, Mrpl16, Manf, Nupr1, Cfi, Herpud1, Acyp1, Fmo5, Gstm1, Gsta3, Aox1, Araf, Klf15, Ubxn6, Prkar2a, Paxx, Glyatl2, Ndufs7, Kat2b, Cd63, Orm1, Cisd1, Pgam1, Cyp2e1, Fh,
Stat2, Selenbp1, Smad5, Zfp354a, Tmem126a, Rexo2, Rpl32, Rarres2, Psmc5, Atp5mc1, Klc4, Cdo1, Ahcy, A2m, Arhgap21, Rps17, Dusp3, Cfap20, Vrk3, Mcee, Ube2b, Ang, LOC120101643, Hspe1, Mmp15,
Gnb1, C5l1, Cyp1a2, Dnajc3, Srm, Amacr, Ndufa5, Rps15, C5h1orf50, Emc3, Ccdc47, Pkp2, Azgp1

Down-regulated or lower (211):
Tgm2, Crot, Terf2ip, Enpep, Gc, Fah, Ak2, Haao, Peli1, Slc38a3, Isca2, Anapc11, P4hb, Xylb, Acly, Canx, Fabp1, Oaf, Adh4, Uqcrc2, Osbpl9, Agxt2, Selenof, Mecr, Dync1li2,
Slc10a1, Mxd4, Tmem150a, Ugp2, Comt, Vdac3, Gclm, Chmp5, Nsdhl, Bkgd, Stradb, Atrn, Pon1, Fads1, Rcbtb2, Sars1, Dio1, Hadh, Gars1, Insig2, Tubb4b, Idi1, Depp1, Adh1c, Vtn,
Prdx1, Inpp5b, Ndufb11, Sdc2, Cavin3, Acaa2, Cyp2a2, Gckr, Pgrmc1, Ciapin1, Znrf1, Sap18, Slc27a2, Slc16a1, Acads, Sypl1, Tsc22d1, Cops6, Stard10, Rida, Ccl6, Cyp51, Cyp3a23-3a1, Retsat, Pyroxd2,
Pecr, Fads2, Nipsnap3a, Lhpp, C2, Inhbe, Spp2, Cyp2c22, Ubqln1, Echs1, Adi1, Nt5e, Bri3, Gamt, Nrep, HSD3B, Carhsp1, Acadl, Sub1, Cyp2f4, Nfe2l2, Zfp36l1, Ddc, Anapc5, Slc25a25,
Tspan12, Ankrd13c, Gabarap, Gucy1b2, Etf1, Adra1b, Gck, Txnip, Kctd6, Stmn1, Reln, Lage3, Fasn, Asgr1, Unc5a, Prelid1, Serpina3c, Dnase1l3, Ctsc, S100a16, Mgat4b, Banf1, Pon2, Tsen34, Cyp4f6,
C13h1orf115, Hsd3b7, Park7, Erlin1, Wsb2, Arhgef19, Plpp3, Kcna2, Ssr3, Mtpn, Clpx, SULT1C1, Katnbl1, Pkig, Pemt, Ugt2b15, Cebpa, Slc25a30, Alad, Tmed10, Ugdh, Cyp2c11, Cars1, Dcxr, Slc25a10,
Gjb1, Acsl1, Gbe1, Amfr, St3gal6, Shfl, Cxcl12, Slco1a1, Psme1, Pdia3, Cyp2c6, RGD1565157, Hnrnpm, Hao2, Abcc6, Hmgcs1, G0s2, Adtrp, Pgrmc2, Emc10, Tmem205, Dao, Csad, Adipor2, Rbbp7,
Rps20, G6pc1, Acss2, Stac3, Sdf4, Tmbim6, Sigmar1, Dusp7, Lipc, Mgmt, Tmem176a, Cdip1, Grhpr, Mgat2, Kank1, Gsta2, Dhtkd1, Avpr1a, Ei24, Plg, Dhrs3, Sorbs1, Acp2, Mag, Nr1h4,
Clu, Perp, Fabp7, Glod5, Rnase4, Pdia4, Lamp2, Pitpnb, Ndufb7, Hspb3, Ldhal1

Gene set: Bithionol-333 mg/kg in Corn Oil-Rat-Liver-0.25d
